Experiment: FOSL1 KO MOUSE GSE43695 CREEDSID GENE 430 DOWN
Species: Mus musculus (genes given as human orthologs)
Database: ChEA3 benchmark signatures
Content: genes that go down after a single transcription factor is knocked out, knocked down or overexpressed (GEO study)

Genes (134):
A2M ACKR3 ACOD1 ACTA2 ADAM12 ADAMTS1 ADAMTS12 ADAMTS4 ADAMTSL2 ADM AKAP12 ALOX12 APOC2 APOC4 APOLD1 ARG1 ASPRV1 B3GNT3 CAPNS2 CCBE1 CCK CD109 CD300LF CD33 CEMIP
CLEC4D COL1A1 COL5A3 COL6A3 CRISPLD2 CSF3R CTSE CXCL2 CXCL3 CXCR2 DGKG DUSP1 ECM1 ELN EMILIN2 EPHA3 EREG F13A1 FABP7 FAS FBLN2 FMOD FN1 FOS FOSB
FOSL1 FST FTCD GJB3 GPNMB GRIN2A HAL HAPLN1 HAS2 HDC HMOX1 HTR2A IFNL3 IL1R2 IL36G INHBA INHBB ITGA5 ITGAM ITPRIPL2 KCNJ14 LCN8 LILRA6 LPL MAP3K6
MEOX2 MGP MIR223 MMP8 MMP9 MXD1 MYO7A MYOG NFE2 NFIL3 NHERF4 NREP NRG3 PAPPA PDK4 PEG3 PELI2 PLAT PLIN2 PPBP PPP1R3E PTTG1 RAB6B RDH12 REG3A
RFLNB RRAS2 RRS1 RSPO3 S100A8 S100A9 S100G S1PR3 SAMD4A SCRG1 SERPINB2 SERPINE1 SERPINH1 SLC11A1 SLC27A6 SLC6A2 SNORA73B SOX11 SPATC1 SPON2 SPRR1A SUMF2 TARM1 TINAGL1 TM4SF4
TNC TNFSF14 TREM1 TREM2 TUBB1 VCAN VWF WNT2 ZBED5
